Organism: Homo sapiens
Source: Enrichr library LINCS L1000 Chem Pert
Set type: genes differentially expressed after treatment with a drug or compound
Resource: https://clue.io/

Up-regulated or higher (65):
- EPHX2 (epoxide hydrolase 2)
- HNRNPL (heterogeneous nuclear ribonucleoprotein L)
- APOOL (apolipoprotein O like)
- TBC1D1 (TBC1 domain family member 1)
- IL6ST (interleukin 6 cytokine family signal transducer)
- GCLC (glutamate-cysteine ligase catalytic subunit)
- DGCR6L (DiGeorge syndrome critical region gene 6 like)
- KAZALD1 (Kazal type serine peptidase inhibitor domain 1)
- ST8SIA3 (ST8 alpha-N-acetyl-neuraminide alpha-2,8-sialyltransferase 3)
- ADAM23 (ADAM metallopeptidase domain 23)
- FERMT2 (FERM domain containing kindlin 2)
- ATG3 (autophagy related 3)
- ADARB1 (adenosine deaminase RNA specific B1)
- MISP (mitotic spindle positioning)
- ASGR2 (asialoglycoprotein receptor 2)
- PRPF18 (pre-mRNA processing factor 18)
- MFNG (MFNG O-fucosylpeptide 3-beta-N-acetylglucosaminyltransferase)
- IPPK (inositol-pentakisphosphate 2-kinase)
- FUBP1 (far upstream element binding protein 1)
- LAMP2 (lysosome associated membrane protein 2)
- ASB6 (ankyrin repeat and SOCS box containing 6)
- NFATC3 (nuclear factor of activated T cells 3)
- CTSE (cathepsin E)
- GPD2 (glycerol-3-phosphate dehydrogenase 2)
- CLDN11 (claudin 11)
- PTPN13 (protein tyrosine phosphatase non-receptor type 13)
- PSMD9 (proteasome 26S subunit, non-ATPase 9)
- CD40 (CD40 molecule)
- COMMD4 (COMM domain containing 4)
- WSB1 (WD repeat and SOCS box containing 1)
- CROCCP3 (CROCC pseudogene 3)
- KLHL27 (kelch like family member 27)
- APOE (apolipoprotein E)
- HDAC6 (histone deacetylase 6)
- LINC01565 (long independently transcribed non-coding RNA 1565)
- MAPRE3 (microtubule associated protein RP/EB family member 3)
- ALDH1L1 (aldehyde dehydrogenase 1 family member L1)
- TM6SF1 (transmembrane 6 superfamily member 1)
- ABCA5 (ATP binding cassette subfamily A member 5)
- UBE2C (ubiquitin conjugating enzyme E2 C)
- FOXC2 (forkhead box C2)
- SYNRG (synergin gamma)
- DNAH6 (dynein axonemal heavy chain 6)
- PLA2G2E (phospholipase A2 group IIE)
- PTPRF (protein tyrosine phosphatase receptor type F)
- BLCAP (BLCAP apoptosis inducing factor)
- WASHC4 (WASH complex subunit 4)
- MRPL12 (mitochondrial ribosomal protein L12)
- CEP104 (centrosomal protein 104)
- LILRB3 (leukocyte immunoglobulin like receptor B3)
- DPT (dermatopontin)
- IPO7 (importin 7)
- CALU (calumenin)
- ABCA6 (ATP binding cassette subfamily A member 6)
- NPAS1 (neuronal PAS domain protein 1)
- CASP6 (caspase 6)
- NALF2 (NALCN channel auxiliary factor 2)
- DHX38 (DEAH-box helicase 38)
- ADAMTS7 (ADAM metallopeptidase with thrombospondin type 1 motif 7)
- ATXN2L (ataxin 2 like)
- BRCA2 (BRCA2 DNA repair associated)
- G6PC2 (glucose-6-phosphatase catalytic subunit 2)
- GABPB1 (GA binding protein transcription factor subunit beta 1)
- BHLHE40 (basic helix-loop-helix family member e40)
- CA4 (carbonic anhydrase 4)

Down-regulated or lower (84):
ADH5, ADSS2, AKT1, AP1M2, AP3D1, APC2, ARHGDIA, ARID1A, ARL4C, ATP8B2, BBS4, BNC2, BRD3OS, BTC, BTF3P11, BUB1, BZW1, C14orf93, CCL18, CDC27, CDKN2D, CFLAR, CLDN7, CLPP, CMKLR1,
COLGALT2, CORIN, CYP2A6, DCAF11, DCK, DFFB, DLGAP1, DR1, DRAP1, DYRK1B, EIF3M, ELAVL4, EPOR, ERAL1, ESS2, EXT2, FAHD2A, FANCI, FDFT1, FGF18, FLJ42627, FLNA, GADD45B, GATA3, GJB5,
GNAQ, GPR176, GRID2, GRN, HADHA, HAVCR1, HEMK1, HFE, HMGCS1, IGFBP2, IL27RA, INTS15, KXD1, MAIP1, MAP2K2, MARS1, MEIS3P1, MTMR7, NBR1, NCR3, NKAPD1, NRG1, PDIA6, PREPL, PTK2B,
REX1BD, RFC2, SSBP2, STIMATE, TAFAZZIN, THAP11, TIMM17B, TSPAN3, YJU2

Set: CPC004 HA1E 24H-BRD-K87343924 (wortmannin)-10.0
